# Harringtonine_HepG2/C3A

Organism: Homo sapiens
Source: Harmonizome dataset Tahoe Therapeutics Tahoe 100M Perturbation Atlas
Set type: drug perturbation
Association: gene-drug perturbation associations by differential expression of gene following drug perturbation
Measurement: gene expression by RNA-seq

Harringtonine perturbation in HepG2/C3A cell line (Tahoe Therapeutics)

Increased expression (100):
AKAP12, KLF10, PLIN2, SDC4, SPTBN1, DHRS2, SQSTM1, ITGA2, NFKBIA, RNF213, ERRFI1, STAT1, TPT1, PHLDA1, BHLHE40, CXCL8, DDIT4, ENO1, TNFAIP3, SVIL, FSTL3, HMGA1, BIRC3, SKIL, SOD2,
DSPP, CFB, MYH9, KYNU, HNRNPH1, GBE1, SOX5, MCL1, TXNRD1, REL, KDM6B, BRD2, H3-3B, HIVEP2, PARP14, TRIO, EIF2AK2, GRB10, HNRNPU, UGDH, JUN, SPATS2L, RSRC2, BZW1, ASPH,
PPP1R15A, ATF4, RPS24, ATXN1, KLF6, H1-0, ISG15, EEF1A1, SOX9, LPP, MACF1, MDM2, RIGI, EIF1, KRT8, GABBR1, AGAP1, PITPNC1, RNASEH2A, PRRC2C, IFIH1, KIAA1217, DNAJA1, EGR1, ABTB2,
JAK1, DTNA, PTPRN2, INTS6, HELZ2, DARS1, SP100, RBBP6, DDX5, NRIP1, SMAD3, SON, EEF2, ANKLE2, MTHFD1L, CDV3, AHNAK, NHSL1, EIF4G3, NPM1, MX2, RHOB, PTPRK, PNRC1, B2M

Decreased expression (100):
- IGF2 (insulin like growth factor 2)
- SERPINA1 (serpin family A member 1)
- SERPINA3 (serpin family A member 3)
- FN1 (fibronectin 1)
- MT2A (metallothionein 2A)
- SERPINE1 (serpin family E member 1)
- C3 (complement C3)
- ELL2 (elongation factor for RNA polymerase II 2)
- TIMP1 (TIMP metallopeptidase inhibitor 1)
- GPC3 (glypican 3)
- HSP90B1 (heat shock protein 90 beta family member 1)
- FNDC3B (fibronectin type III domain containing 3B)
- ITPR2 (inositol 1,4,5-trisphosphate receptor type 2)
- NKD1 (NKD inhibitor of Wnt signaling pathway 1)
- CPE (carboxypeptidase E)
- MAML2 (mastermind like transcriptional coactivator 2)
- SCD (stearoyl-CoA desaturase)
- FBF1 (Fas binding factor 1)
- TF (transferrin)
- AHSG (alpha 2-HS glycoprotein)
- SLC38A2 (solute carrier family 38 member 2)
- SORL1 (sortilin related receptor 1)
- PLOD2 (procollagen-lysine,2-oxoglutarate 5-dioxygenase 2)
- EML4 (EMAP like 4)
- DOCK4 (dedicator of cytokinesis 4)
- RALGAPA2 (Ral GTPase activating protein catalytic subunit alpha 2)
- TRIM26 (tripartite motif containing 26)
- APOE (apolipoprotein E)
- MALT1 (MALT1 paracaspase)
- ATP1A4 (ATPase Na+/K+ transporting subunit alpha 4)
- ITIH2 (inter-alpha-trypsin inhibitor heavy chain 2)
- TMEM123 (transmembrane protein 123)
- NEDD9 (neural precursor cell expressed, developmentally down-regulated 9)
- VPS54 (VPS54 subunit of GARP complex)
- SLC2A3 (solute carrier family 2 member 3)
- ERO1A (endoplasmic reticulum oxidoreductase 1 alpha)
- PRAG1 (PEAK1 related, kinase-activating pseudokinase 1)
- A2M (alpha-2-macroglobulin)
- ROBO1 (roundabout guidance receptor 1)
- SESTD1 (SEC14 and spectrin domain containing 1)
- MBNL2 (muscleblind like splicing regulator 2)
- INSIG2 (insulin induced gene 2)
- ACSL4 (acyl-CoA synthetase long chain family member 4)
- LYZ (lysozyme)
- APLP2 (amyloid beta precursor like protein 2)
- APOB (apolipoprotein B)
- APOH (apolipoprotein H)
- VEGFA (vascular endothelial growth factor A)
- LRRTM4 (leucine rich repeat transmembrane neuronal 4)
- VMP1 (vacuole membrane protein 1)
- PCBP2 (poly(rC) binding protein 2)
- MBNL3 (muscleblind like splicing regulator 3)
- NPAS2 (neuronal PAS domain protein 2)
- WDFY2 (WD repeat and FYVE domain containing 2)
- AMBP (alpha-1-microglobulin/bikunin precursor)
- PTPRM (protein tyrosine phosphatase receptor type M)
- PDIA3 (protein disulfide isomerase family A member 3)
- PTTG1IP (PTTG1 interacting protein)
- PEG10 (paternally expressed 10)
- SLC6A14 (solute carrier family 6 member 14)
- MAN1A1 (mannosidase alpha class 1A member 1)
- P4HA1 (prolyl 4-hydroxylase subunit alpha 1)
- FHIP1A (FHF complex subunit HOOK interacting protein 1A)
- SOS1 (SOS Ras/Rac guanine nucleotide exchange factor 1)
- CST3 (cystatin C)
- MTUS1 (microtubule associated scaffold protein 1)
- APOA1 (apolipoprotein A1)
- ADAM9 (ADAM metallopeptidase domain 9)
- RTN4 (reticulon 4)
- UBE2D2 (ubiquitin conjugating enzyme E2 D2)
- TBC1D8 (TBC1 domain family member 8)
- KIZ (kizuna centrosomal protein)
- PTPN12 (protein tyrosine phosphatase non-receptor type 12)
- HS2ST1 (heparan sulfate 2-O-sulfotransferase 1)
- DLC1 (DLC1 Rho GTPase activating protein)
- SNTB1 (syntrophin beta 1)
- GDF15 (growth differentiation factor 15)
- PHYHIPL (phytanoyl-CoA 2-hydroxylase interacting protein like)
- CD46 (CD46 molecule)
- ADAM10 (ADAM metallopeptidase domain 10)
- EPB41L2 (erythrocyte membrane protein band 4.1 like 2)
- ESYT2 (extended synaptotagmin 2)
- RBPJ (recombination signal binding protein for immunoglobulin kappa J region)
- RPS3 (ribosomal protein S3)
- SERPINA5 (serpin family A member 5)
- AGXT (alanine--glyoxylate aminotransferase)
- ADGRG6 (adhesion G protein-coupled receptor G6)
- CRLS1 (cardiolipin synthase 1)
- FARP1 (FERM, ARH/RhoGEF and pleckstrin domain protein 1)
- PSME4 (proteasome activator subunit 4)
- PHF21A (PHD finger protein 21A)
- SLC11A2 (solute carrier family 11 member 2)
- RNF19A (ring finger protein 19A, RBR E3 ubiquitin protein ligase)
- PNISR (PNN interacting serine and arginine rich protein)
- LMAN1 (lectin, mannose binding 1)
- PTBP3 (polypyrimidine tract binding protein 3)
- GRK3 (G protein-coupled receptor kinase 3)
- BPIFB2 (BPI fold containing family B member 2)
- LMCD1 (LIM and cysteine rich domains 1)
- PERP (p53 apoptosis effector related to PMP22)
